Gene set: Asciminib_HepG2/C3A
Species: Homo sapiens
Database: Harmonizome dataset Tahoe Therapeutics Tahoe 100M Perturbation Atlas
Description: Asciminib perturbation in HepG2/C3A cell line (Tahoe Therapeutics)
Set type: drug perturbation
Association: gene-drug perturbation associations by differential expression of gene following drug perturbation
Measurement: gene expression by RNA-seq

Increased expression (100):
- SERPINE1 (serpin family E member 1)
- ERRFI1 (ERBB receptor feedback inhibitor 1)
- SDC4 (syndecan 4)
- VEGFA (vascular endothelial growth factor A)
- AFDN (afadin, adherens junction formation factor)
- TF (transferrin)
- PLOD2 (procollagen-lysine,2-oxoglutarate 5-dioxygenase 2)
- EIF3A (eukaryotic translation initiation factor 3 subunit A)
- HIVEP2 (HIVEP zinc finger 2)
- DDIT4 (DNA damage inducible transcript 4)
- SAMD4A (sterile alpha motif domain containing 4A)
- FBF1 (Fas binding factor 1)
- TNS1 (tensin 1)
- HSP90AB1 (heat shock protein 90 alpha family class B member 1)
- ITGB1 (integrin subunit beta 1)
- FNDC3B (fibronectin type III domain containing 3B)
- PCBP2 (poly(rC) binding protein 2)
- ABCA5 (ATP binding cassette subfamily A member 5)
- HNRNPA1 (heterogeneous nuclear ribonucleoprotein A1)
- MACF1 (microtubule actin crosslinking factor 1)
- SPTBN1 (spectrin beta, non-erythrocytic 1)
- DSCAM (DS cell adhesion molecule)
- EIF4A2 (eukaryotic translation initiation factor 4A2)
- ACTR3 (actin related protein 3)
- EIF4B (eukaryotic translation initiation factor 4B)
- EPAS1 (endothelial PAS domain protein 1)
- EEF2 (eukaryotic translation elongation factor 2)
- MYH9 (myosin heavy chain 9)
- CPE (carboxypeptidase E)
- RB1CC1 (RB1 inducible coiled-coil 1)
- PSME4 (proteasome activator subunit 4)
- CRY1 (cryptochrome circadian regulator 1)
- FHIP1A (FHF complex subunit HOOK interacting protein 1A)
- GBE1 (1,4-alpha-glucan branching enzyme 1)
- RALGAPA2 (Ral GTPase activating protein catalytic subunit alpha 2)
- PTTG1IP (PTTG1 interacting protein)
- JAK1 (Janus kinase 1)
- ENO1 (enolase 1)
- IQSEC1 (IQ motif and Sec7 domain ArfGEF 1)
- CEMIP2 (cell migration inducing hyaluronidase 2)
- PICALM (phosphatidylinositol binding clathrin assembly protein)
- FLNB (filamin B)
- KRT8 (keratin 8)
- ZEB1 (zinc finger E-box binding homeobox 1)
- NEDD4L (NEDD4 like E3 ubiquitin protein ligase)
- PUM2 (pumilio RNA binding family member 2)
- SUCO (SUN domain containing ossification factor)
- RPL3 (ribosomal protein L3)
- HNRNPR (heterogeneous nuclear ribonucleoprotein R)
- C3 (complement C3)
- SMAP1 (small ArfGAP 1)
- SORL1 (sortilin related receptor 1)
- ANXA5 (annexin A5)
- MTSS1 (MTSS I-BAR domain containing 1)
- PRAG1 (PEAK1 related, kinase-activating pseudokinase 1)
- ITGA2 (integrin subunit alpha 2)
- PPP1R15A (protein phosphatase 1 regulatory subunit 15A)
- TBC1D22A (TBC1 domain family member 22A)
- UBR4 (ubiquitin protein ligase E3 component n-recognin 4)
- TM9SF3 (transmembrane 9 superfamily member 3)
- PAWR (pro-apoptotic WT1 regulator)
- SF3B1 (splicing factor 3b subunit 1)
- RPL4 (ribosomal protein L4)
- LDHA (lactate dehydrogenase A)
- RRAS2 (RAS related 2)
- ARFGEF3 (ARFGEF family member 3)
- UACA (uveal autoantigen with coiled-coil domains and ankyrin repeats)
- EEF1A1 (eukaryotic translation elongation factor 1 alpha 1)
- FNIP1 (folliculin interacting protein 1)
- CFB (complement factor B)
- BTAF1 (B-TFIID TATA-box binding protein associated factor 1)
- ITIH2 (inter-alpha-trypsin inhibitor heavy chain 2)
- KDM4C (lysine demethylase 4C)
- MRTFA (myocardin related transcription factor A)
- MAPK8 (mitogen-activated protein kinase 8)
- BRD4 (bromodomain containing 4)
- CNOT1 (CCR4-NOT transcription complex subunit 1)
- NPTN (neuroplastin)
- CAMTA1 (calmodulin binding transcription activator 1)
- ZFAND3 (zinc finger AN1-type containing 3)
- KCMF1 (potassium channel modulatory factor 1)
- CUL3 (cullin 3)
- BIRC6 (baculoviral IAP repeat containing 6)
- KMT2C (lysine methyltransferase 2C)
- KIF1B (kinesin family member 1B)
- HELZ (helicase with zinc finger)
- RYBP (RING1 and YY1 binding protein)
- PPP2R2A (protein phosphatase 2 regulatory subunit Balpha)
- CCNY (cyclin Y)
- RBM39 (RNA binding motif protein 39)
- CTNNA1 (catenin alpha 1)
- PTPRM (protein tyrosine phosphatase receptor type M)
- GRK3 (G protein-coupled receptor kinase 3)
- RBM25 (RNA binding motif protein 25)
- ELL2 (elongation factor for RNA polymerase II 2)
- SLC11A2 (solute carrier family 11 member 2)
- PDZD8 (PDZ domain containing 8)
- PLEC (plectin)
- ASXL1 (ASXL transcriptional regulator 1)
- CYTH1 (cytohesin 1)

Decreased expression (100):
IGF2 TPT1 MT2A GAPDH SERPINA1 APOA2 EHBP1 FTL IGFBP1 TM4SF1 MAML2 RPS6 APOB RPS24 HSP90B1 TIMP1 RPL35A TMSB10 RPLP1 HSPA5 PLCB1 MARCKS GPC6 TFPI SOX5
RPL34 ITPR2 RPL12 SNTB1 RPL32 RRBP1 DCBLD2 ATXN1 CCL20 BPTF RPLP2 RPL9 APOE H1-0 RPL23 ROBO1 RPS29 PTCHD4 RPL11 ZBTB20 RPS23 RPS19 FAM135A RPS27A RPS8
PERP PTMA GNAS GPC3 NPAS2 SRGAP1 BABAM2 S100A9 EML4 TMEM123 GPAM FRMD5 HSP90AA1 RPLP0 CAMK2N1 ARHGAP18 GMDS ITGA1 RPS16 IER3 SLC38A1 KRT18 RNF213 RPS25 ZFHX3
EGR1 RPS21 FOXP1 RAPGEF5 ACSS3 RPS11 ROCK2 ACSL4 TNFSF14 NKD1 DNAH17 CDK6 OSBPL10 AHSG FARP1 GOLGB1 GK VIM LRMDA EIF4G3 ENAH RPL31 CTDSPL LRRTM4 RPS5
